ACTR1A
Homo sapiens, Harmonizome dataset LINCS L1000 CMAP CRISPR Knockout Consensus Signatures

ARP1 actin-related protein 1 homolog A, centractin alpha (yeast). This gene encodes a 42.6 kD subunit of dynactin, a macromolecular complex consisting of 10-11 subunits ranging in size from 22 to 150 kD. Dynactin binds to both microtubules and cytoplasmic dynein. It is involved in a diverse array of cellular functions, including ER-to-Golgi transport, the centripetal movement of lysosomes and endosomes, spindle formation, chromosome movement, nuclear positioning, and axonogenesis. This subunit is present in 8-13 copies per dynactin molecule, and is the most abundant molecule in the dynactin complex. It is an actin-related protein, and is approximately 60% identical at the amino acid level to conventional actin. [provided by RefSeq, Jul 2008] (NCBI Entrez Gene Database, 10121)

Link: https://ncbi.nlm.nih.gov/gene/10121
Set type: gene perturbation
Association: gene-gene associations by differential expression of gene A following perturbation of gene B
Measurement: gene expression by L1000 assay

Increased expression (250):
CDKN1A, HSPA1A, LTF, QPCT, TPD52L1, S100A8, TACSTD2, GNAS, RNF167, S100A12, CRYAB, XIC, PSCA, PPP1R15A, MAL, MMP7, PSAP, HSPB1, HACD1, KYNU, KRT7, CD55, TFPI2, BTG2, ANXA3,
EIF2AK3, CSGALNACT1, ALDH1A1, ARHGEF3, CITED2, RAD23B, GPX3, GALNT14, DHRS2, GALNT3, VCAN, TPM4, DNAJB2, VAMP8, BST2, TGM2, POLDIP2, S100P, MRPL33, SERPINA3, IFI16, MCM2, MAP3K7CL, MBOAT7, FIS1,
RFTN1, S100A11, CCR2, ZNF91, SERPINB2, CUX1, HSPB8, CRISP3, GYPC, G6PD, LRP4, SPOCK1, LCN2, TESC, ARG2, ORMDL2, ZBED2, STC1, FOLR1, NOX4, MALT1, SLC25A36, RAB5IF, MVP, CA12,
NEAT1, PAM, CTSB, VAMP5, KRT18, CTSH, INPP4B, GLRX, EMC3, UCP2, ATP6V0E1, KLK11, TNFAIP3, PLAAT1, SFRP1, PLBD1, SYNE3, CYBA, TNNC1, HBD, BAZ2B, FHIT, WIPI1, AMDHD2, YBX3,
CAPG, HMOX1, DUSP4, APOL1, HECA, NRCAM, PLAAT4, TRIB3, ARF3, SOX4, SEC13, TNFRSF10B, F5, DEPTOR, SLC38A1, TENT5A, TNFSF13, STAT1, NISCH, FHL2, MLXIP, BAX, PBXIP1, SLC31A2, PLCB1,
NEU1, USP3, ORAI3, YPEL5, GPRC5A, INPP1, FCN1, PMAIP1, CHST11, H1-2, RAB5C, MT1G, LAT2, GPNMB, RBM47, RETREG1, ACP1, CNPY2, SLC19A2, HTATIP2, NAGK, UBE2E1, CTTN, ANGPTL4, S100A4,
AKAP12, STXBP2, BMP7, UBE2L6, MYOF, ACTN1, SLC14A1, OSBPL9, MIR22HG, ARL6IP5, TIPARP, KLHL24, GFPT1, KPNA4, IL6ST, GPSM3, PDXK, SERPINB8, LILRA2, RNF7, TRIM22, DMTF1, STIMATE, PSMB8, TAP1,
DDIT3, PDAP1, PITX1, SOD2, BCL6, LTBR, ATP6V0C, COL9A2, FNDC3B, PTPRM, ATF7IP, RASGRP1, SLC6A14, FOSL2, H2BC5, HDDC2, SHFL, MAGEA3, CCL20, SNHG32, DLST, IPO13, MS4A3, TMEM243, NPC2,
TNFRSF12A, JAK1, TNFAIP2, CLDN7, RHCG, SLPI, PFKP, TGFA, ERP29, ALDH8A1, LY96, PLOD2, MICB, KRT19, H2BC21, PARD3, SLC2A5, AHSP, TARBP1, ASNS, GAS7, TNFSF10, ANXA11, H2BC12, RBKS,
TMPRSS11E, PARL, SH3TC1, TAF10, MAPKAPK2, RSRC2, ERBB4, MT1F, ZHX2, PSMB9, PKD2, BAG3, AIM2, P4HA2, ABHD4, ITGA3, INPPL1, BASP1, TUG1, CD9, SNHG14, PDE8B, NUPR1, VGLL4, GALE

Decreased expression (249):
CXCL14, TFF3, FGFR3, ADIRF, RNASE1, PLS3, CCNF, CEP15, TUBB2A, OLFM4, SELENOP, RAPGEF5, FASN, PCK1, LCP1, PCOLCE, HMGB2, CLCA1, FCGBP, HMGB3, FABP1, PRKDC, CD320, SIRT3, POLE2,
KRT5, AKR7A2, GJA1, SPRY2, GAS1, CEACAM5, ACAA2, MARCKSL1, CNN3, HEPH, LPAR1, DEGS1, SFN, ATP8B1, SLC26A3, FABP5, BHLHE40, AKR7A3, NTRK2, EPHB2, SCD, MAB21L2, ISYNA1, MCM5, GPA33,
JCHAIN, TSPAN3, PTPRN2, MCAM, CDCA4, OAT, SYBU, CYP2B6, NUTF2, CBX1, GREM1, DNASE1L3, TRIB2, CDH17, RPS4Y1, OLFM1, DCXR, LYPLA1, SLC25A15, SKP2, DLK1, PAPSS2, ADO, DMBT1, REG1B,
LAMP5, PDGFD, DPYSL3, CDH11, TUBB2B, MARCKS, THBS1, COL3A1, COMP, SLC5A6, CDH5, COLEC12, TOB1, DAXX, TUBA1A, ZNF652, SLC75A1, UGT2B15, HADHA, SPARCL1, ENPP1, PTN, PTPRZ1, L1TD1, ID4,
KRT2, PDLIM1, HSPA13, RUVBL1, GUSBP3, FRZB, SFTPC, ZG16, TYRP1, EFNB2, SERPINF1, GLUD1, DMD, AUTS2, CHP2, BPHL, FSTL1, DDAH1, ACSL5, SEPTIN10, SLC16A1, PBLD, NES, PIP, CD248,
CBX3, BGN, MSANTD2, CHD1L, ELN, DHCR24, PBX3, NTS, PLAT, CHP1, PDZD2, STT3A, CHN1, GINS2, LORICRIN, KIF20A, SRPX, MUC2, RBM3, CPA3, ADH1C, PCDH9, KRT1, JAG2, HNRNPL,
CBR3, SOX9, EGLN3, PRDX4, RBBP4, SNRNP40, MYH11, ADH5, FAT4, PFKL, TRIP13, CXCR4, PRKAR2B, REG3A, NCAPD3, PSMD10, ADGRF5, UGT2B17, COL1A2, SDC3, SKP1, SEH1L, TOX3, TSPAN7, LARS1,
NEFH, FTO, SEPTIN11, VWF, MMP12, PID1, ADAT1, CDC42EP4, ZNF160, ZW10, HNRNPA3, SPINK5, A2M, ZBTB20, FHOD1, PRR11, CEP170, HAT1, PLK1, RGS5, TFDP1, UNG, HELLS, MCM6, S1PR1,
SNAI2, PDGFRA, RASIP1, NR2F1, NUP85, CBR4, HPRT1, SLC5A1, B3GNT1, CD209, EGR2, FGFR2, KRT6B, GRB7, GPM6B, NANOG, CCNB1, DSG1, DEK, CPNE3, PRIM1, DHRS11, LGALS4, CDK2, MATN2,
NR3C2, CDK1, MEP1A, ADARB1, CDKN1B, PPP2R5C, MCM4, CALML3, EIF4E, LPCAT1, GPX2, S100A7, AGPAT5, HBB, BIRC5, ITSN1, MAP2K6, ARL6IP1, SORD, AGTR1, LBR, PNMA1, SDHD, GGH
